BG-1029
Homo sapiens, Enrichr library LINCS L1000 Chem Pert Consensus Sigs

Set type: genes differentially expressed after treatment with a drug or compound
Resource: https://maayanlab.cloud/sigcom-lincs/#/Download

Up-regulated or higher (247):
SERPINB9, SNX1, HSPA8, UPP1, MKNK2, NAT1, ACSL1, DDX10, MT1G, CPB1, SLC26A3, NR4A2, BIRC3, MFAP1, OAT, INSIG2, HBD, BCAP31, ECHDC3, SUOX, CXCL12, KRT7, HPCAL1, ATP2A3, BTG2,
ABHD3, PTGER4, CA4, PIP4K2C, IFIT1, CASP9, REG1B, PCNA, CD36, TSPAN13, CAP1, TM7SF2, JCHAIN, MICB, RAP1GAP2, FAM13A, MTRR, MCOLN1, AACS, ARG2, PSMD13, TECR, GABRE, GNA11, ACSL3,
GPD1L, CILP, AURKB, CD9, PEX3, FADS3, TMCO1, SGK1, BSG, CHGB, MAT2A, DHCR7, UCP2, ATG2A, GCA, RPS6KA2, KCTD5, NR3C2, CDKN1C, IMPA1, MAGEA3, HLA-DQA1, CST6, HMG20B, DLK1,
MYO1D, SNX7, MPC1, ZNF331, APMAP, ADD3, PTPRE, FBXO21, FABP1, MSMO1, CISD1, PDE6D, SUPV3L1, PCK1, TUBB4B, G0S2, PRKAR2B, SOCS1, TBX3, GLRX, PLA2G15, MT1H, ESYT1, GPX3, SLC7A8,
GAL, KCNJ2, IDH3A, NOSIP, TFF3, HSPA1A, MGAM, NIT1, ZBED2, EAF2, DSE, PCLO, NGFR, TXNDC9, CPNE3, SRD5A1, TGFA, COQ8A, TRAPPC3, INSIG1, TPD52, TRAPPC4, ALDOC, GOLGA7, TUBA4A,
CACNA2D2, FUCA1, GPR137B, SLC46A3, PNPLA2, GPN3, DOCK9, STK17A, GALNT6, CHI3L1, FOS, CXCL9, SRGN, DHRS2, COL4A3, HDAC1, CCL4, HMOX1, DNAJB1, NLRP2, TENT4A, ADGRL2, ARHGAP29, CXCL14, TSPYL5,
G6PD, NSDHL, AKR1B1, HSD17B12, MSH2, ASS1, MT1X, DLD, HAUS3, DNAJC12, RTN2, MT1E, PNP, DCXR, ORC5, IDI1, EGR2, NMU, PDZK1, SCNN1A, PRPF4, TEX2, G3BP1, SEMA3F, SC5D,
SLC25A4, ACAT1, EFHD1, DHCR24, CHST15, SLC19A2, HHEX, CCDC28A, PLIN2, TUFT1, ACAT2, IER2, ZG16, MAGEB2, L1CAM, HSD11B1, ALAS1, CCL5, GADD45B, PDE2A, CLP1, MFSD12, CLDN7, PTPN1, PIK3R4,
PAFAH1B3, ACAD8, PSMD5, TMEM41B, ORMDL2, CLPX, KRT18, FTSJ3, DNAJC6, FBP1, OLFM1, MT1F, MT2A, AUH, SAP130, RET, SERPINI1, VAMP7, RTN3, SCGB2A2, FASTKD3, ANPEP, ZFP36, LPIN1, LSM5,
MYB, STAT1, VAMP3, PDGFRL, PRDX2, CCND3, EPB41L4B, SIGIRR, AZGP1, KCNJ16, SPTAN1, HOXD1, HTATIP2, ADGRF5, FABP4, MT1HL1, CA2, PRKACB, POLG2, TRMT61B, ACOT7, IFI30

Down-regulated or lower (246):
ABLIM1, ADAM28, ADORA2B, AHSG, AKR1B10, AKR1C1, AKR1C2, ALDH1A1, ALDH3A1, ALDH5A1, AMIGO2, AMMECR1, ANXA1, ANXA10, AP1S2, APOA1, APOA2, APOB, AQP3, AQP4, ARPC3, ASGR2, ATP2B4, ATP5MC2, BAALC,
BAG2, BCAT1, BEX1, BFAR, C1R, C3, CALD1, CAP2, CAPN2, CAST, CD44, CD48, CD99, CDK2AP1, CDK5R1, CES1, CFI, CNN1, CNPY3, CNR1, COCH, COG7, COL1A2, COL21A1, COL5A2,
COL6A1, COL6A2, COMT, COPS7A, CP, CRISP3, CSDE1, CSNK1A1, CSRP1, CST3, CUEDC1, CUL1, CYFIP1, DAAM1, DKK1, DLX5, DMD, DNAJA3, DUSP4, E2F2, EIF2S3, ELL2, EMP3, EMX2, ENC1,
EPHA3, EPS8, EYA2, F13A1, F2R, F3, FEZ1, FKBP11, FMOD, FOXA2, FOXG1, FRZB, FXYD3, GABPB1, GABRP, GALNT7, GANAB, GASK1B, GATAD1, GFAP, GLIPR1, GLUL, GPM6A, GPM6B, GPR88,
GPX2, GRIA2, GSAP, GSDME, GUCY1A1, HACD1, HAS2, HDDC2, HOXB2, ID4, IFI16, IL6R, IL6ST, INAVA, INSM1, KANK1, KCNMB1, KCNN3, KEAP1, KIF5B, KRT13, KRT5, KRT6A, KRT6B, LAMC1,
LHFPL6, LIMS1, LMO4, LOX, LOXL1, LPP, LRIG1, LYPD1, MCTP1, MDK, MECOM, MEIS1, MEIS2, MGP, MMP7, MOXD1, MR1, MRPS16, MSL1, MSLN, MSX1, MTA1, MUC5AC, MYC, MYH11,
MYRF, NEK7, NFKBIB, NLGN1, NME4, NPAS2, NPIPB3, OBSL1, OPHN1, P2RX4, P4HTM, PALLD, PALMD, PAMR1, PDGFC, PERP, PGC, PIR, PLEKHO1, PLTP, PRAME, PRDX4, PRNP, PRRX1, PSCA,
PTCH1, PTN, PTPRZ1, RAB23, RANBP9, RBM34, RCN1, RDX, ROBO1, RPL14, RSL1D1, S100A10, SCARB2, SCD5, SCGB1A1, SCRG1, SENP6, SERINC5, SERPINA1, SERPINA3, SERPINA5, SFTPC, SH3BGRL, SLC1A3, SLC35F2,
SLC7A1, SLC7A11, SLPI, SNAI2, SNCAIP, SORBS2, SOX17, SPARCL1, SPATA20, SPINK1, SPON1, SPON2, SPRR1A, SPRR3, SRSF1, SRSF5, STX18, TBL1X, TF, TGFB1I1, TGFBI, TGFBR2, TMPRSS4, TNC, TNFRSF12A,
TNFSF10, TRAM1, TRIM16, TUBB6, UFC1, UPK1B, UPK3B, USP11, USP7, VDAC1, VLDLR, VPS28, WEE1, WNK1, WNT5A, WSB2, XAF1, ZFP36L2, ZHX2, ZIC1, ZNF512B
